# FGFR1 ACTIVEMUTANT MOUSE GSE3260 SAMPLE 1851

Organism: Mus musculus
Source: KEA3, kinase perturbations GEO library
Content: genes that change after a single kinase is perturbed (GEO study)

Genes (292):
Clmb, Atp5mj, Micos13, Abcd2, Acaa2, Acadl, Aco2, Acsl1, Acsl5, Acta2, Adig, Adipoq, Adipor2, Aifm1, Ak2, Alad, Alas1, Amy1, Angptl2, Angptl4, Aoc3, Apcdd1, Aplp2, Arglu1, Art3,
Arxes2, Asns, Atp1b3, Atp5f1e, Atp5pf, Atp5po, Atp6v1g1, Atxn10, Bckdhb, Bcl6, Bnip3, Bnip3l, Bscl2, Btn1a1, C3, Tmem250, Steep1, Capns1, Cavin1, Cavin3, Cd151, Cd164, Cd1d1, Cd1d2, Cd59a,
Cebpa, Ces1d, Chchd10, Chchd3, Cidea, Cidec, Cisd1, Cmbl, Col4a2, Copb2, Cox18, Cox6a1, Cox7a1, Cox7a2, Cox7b, Cpt2, Cript, Cs, Csde1, Csn1s1, Csn1s2a, Ctsl, Cyb5a, Cyc1, Cycs,
Cyp2e1, Cyp4b1, Ddt, Degs1, Dhrs7, Dhrs7b, Dld, Dnaja3, Dnajc15, Dpm1, Dpm3, Dynlrb1, Ech1, Edf1, Egln1, Elovl6, Emp1, Ephx2, Etfa, Etfb, Etfdh, Fabp4, Fah, Fasn, Fcf1,
Fdft1, Fdx1, Fkbp5, Fkbp9, Fh1, Fmo1, Fndc1, Fnta, Fyttd1, Galnt1, Gbe1, Ginm1, Glrx3, Glud1, Glul, Gm10221, GM19491, Gm3724, Gnai3, Gnas, Gng5, Gpam, Gpd1, Gpx4, Gstm1,
H1f0, H2bc4, H6pd, Hadh, Hba-a1, Hbb-b1, Hbb-b2, Hdlbp, Hibadh, Hif1a, Hint2, H3c14, Hmgn1, Hsd11b1, Hsd17b12, Hsd17b4, Hsdl2, Idh3a, Ifi27, Immp1l, Isca1, Isoc1, Itgav, Ldha, Lep,
Lgals1, Lpin1, Lpl, Lpp, Mapkapk2, Mdh2, Me1, Mfge8, Mfng, Mgst1, Mgst3, Micos10, Mpc2, Mpp1, Mprip, Mrpl18, Mrpl51, Mrps21, Mup3, Mylk, Nampt, Ndrg2, Ndufa5, Ndufa7, Ndufa9,
Ndufb2, Ndufb5, Ndufb7, Ndufs2, Ndufs3, Ndufs5, Ndufs6, Ndufv1, Nedd4, Nek7, Nisch, Nnmt, Nr1d2, Ormdl3, Pcx, Pdcd4, Pdha1, Pdhb, Pdk4, Pepd, Per3, Pgd, Pgk1, Pgm2, Phlda3,
Gpi1, Pkm, Plbd1, Plin4, Pnpla2, Polr2m, Por, Ppp2r5a, Prnp, Psma3, Psmb3, Psmd1, Psmd11, Ptp4a1, Ptp4a2, Pxmp2, Qdpr, Rab7, Rab9, Rac1, Rarres2, Rasd1, Rbp4, Reep5, Retn,
Rmdn3, Rnf10, Romo1, Rpl36, Rpl37a, Rps28, S100a11, S100a13, Samm50, Scd1, Sdhc, Sdhd, Sft2d1, Sfxn1, Slc1a5, Slc25a1, Slc25a20, Slc25a4, Slc27a1, Smdt1, Smoc1, Sncg, Snx10, Sod1, Spg21,
Spp1, Sprr1b, Srp14, Sucla2, Suclg1, Sun2, Taldo1, Tdrp, Tgoln1, Timm13, Timp1, Tmem119, Tmem134, Tmem205, Tmem223, Tmem43, Tmem70, Tmod3, Tpi1, Tsc22d1, Tspan4, Txn2, Txndc5, Ubl3, Ubr4,
Ucp1, Ugt1a10, Uqcr10, Uqcr11, Uqcrb, Uqcrc1, Uqcrc2, Uqcrh, Uqcrq, Vkorc1, Vps29, Vps54, Wbp1, Ywhag, Zfp91, Zmynd11, Zwint
